Organism: Homo sapiens
Source: Enrichr library LINCS L1000 Chem Pert
Set type: genes differentially expressed after treatment with a drug or compound
Resource: https://clue.io/

Up-regulated or higher (84):
- ABCC8 (ATP binding cassette subfamily C member 8)
- AHCYL2 (adenosylhomocysteinase like 2)
- ALDH3A2 (aldehyde dehydrogenase 3 family member A2)
- ALDH7A1 (aldehyde dehydrogenase 7 family member A1)
- ANGPT2 (angiopoietin 2)
- ANXA2P1 (annexin A2 pseudogene 1)
- ANXA2P2 (annexin A2 pseudogene 2)
- AOX1 (aldehyde oxidase 1)
- ARID4B (AT-rich interaction domain 4B)
- CALY (calcyon neuron specific vesicular protein)
- CASP1 (caspase 1)
- CCND2 (cyclin D2)
- CDC14A (cell division cycle 14A)
- CDC14B (cell division cycle 14B)
- CDH3 (cadherin 3)
- CHAC1 (ChaC glutathione specific gamma-glutamylcyclotransferase 1)
- COCH (cochlin)
- CRYGB (crystallin gamma B)
- CRYGC (crystallin gamma C)
- CXCR4 (C-X-C motif chemokine receptor 4)
- CYCS (cytochrome c, somatic)
- DDX31 (DEAD-box helicase 31)
- DICER1 (dicer 1, ribonuclease III)
- DTL (denticleless E3 ubiquitin protein ligase adapter)
- DTX2 (deltex E3 ubiquitin ligase 2)
- DYNLT3 (dynein light chain Tctex-type 3)
- EI24 (EI24 autophagy associated transmembrane protein)
- ENPP1 (ectonucleotide pyrophosphatase/phosphodiesterase 1)
- EXT1 (exostosin glycosyltransferase 1)
- FAM149B1 (family with sequence similarity 149 member B1)
- FERMT2 (FERM domain containing kindlin 2)
- FOXC2 (forkhead box C2)
- HSPH1 (heat shock protein family H (Hsp110) member 1)
- HUNK (hormonally up-regulated Neu-associated kinase)
- IDUA (alpha-L-iduronidase)
- IFNW1 (interferon omega 1)
- IGF1R (insulin like growth factor 1 receptor)
- IGFALS (insulin like growth factor binding protein acid labile subunit)
- IGHM (immunoglobulin heavy constant mu)
- IL27RA (interleukin 27 receptor subunit alpha)
- IQGAP1 (IQ motif containing GTPase activating protein 1)
- ITGA4 (integrin subunit alpha 4)
- JMJD7 (jumonji domain containing 7)
- KAT8 (lysine acetyltransferase 8)
- KAZN (kazrin, periplakin interacting protein)
- KCNK5 (potassium two pore domain channel subfamily K member 5)
- KCNMA1 (potassium calcium-activated channel subfamily M alpha 1)
- KDELR2 (KDEL endoplasmic reticulum protein retention receptor 2)
- KLHL9 (kelch like family member 9)
- KRT31 (keratin 31)
- LIMCH1 (LIM and calponin homology domains 1)
- MAP2K2 (mitogen-activated protein kinase kinase 2)
- MEIS3P1 (Meis homeobox 3 pseudogene 1)
- MLEC (malectin)
- MTMR7 (myotubularin related protein 7)
- NBR1 (NBR1 autophagy cargo receptor)
- NCR3 (natural cytotoxicity triggering receptor 3)
- NPEPL1 (aminopeptidase like 1)
- NR4A3 (nuclear receptor subfamily 4 group A member 3)
- NRIP3 (nuclear receptor interacting protein 3)
- NRP1 (neuropilin 1)
- ODR4 (odr-4 GPCR localization factor homolog)
- P4HA2 (prolyl 4-hydroxylase subunit alpha 2)
- PCNA (proliferating cell nuclear antigen)
- PGAM1 (phosphoglycerate mutase 1)
- PPP1R14B (protein phosphatase 1 regulatory inhibitor subunit 14B)
- PRAMEF11 (PRAME family member 11)
- PROM1 (prominin 1)
- PRPF18 (pre-mRNA processing factor 18)
- PSMD10 (proteasome 26S subunit, non-ATPase 10)
- RAD50 (RAD50 double strand break repair protein)
- REEP4 (receptor accessory protein 4)
- RPA1 (replication protein A1)
- RPS6KB1 (ribosomal protein S6 kinase B1)
- RREB1 (ras responsive element binding protein 1)
- SYTL2 (synaptotagmin like 2)
- TAF1A (TATA-box binding protein associated factor, RNA polymerase I subunit A)
- TAPBPL (TAP binding protein like)
- TBC1D1 (TBC1 domain family member 1)
- TJP1 (tight junction protein 1)
- WWC2 (WW and C2 domain containing 2)
- YME1L1 (YME1 like 1 ATPase)
- YRDC (yrdC N6-threonylcarbamoyltransferase domain containing)
- ZNF329 (zinc finger protein 329)

Down-regulated or lower (17):
- ADGRB1 (adhesion G protein-coupled receptor B1)
- ARHGAP35 (Rho GTPase activating protein 35)
- DNASE1L1 (deoxyribonuclease 1 like 1)
- DYNLT1 (dynein light chain Tctex-type 1)
- KIF14 (kinesin family member 14)
- HCN2 (hyperpolarization activated cyclic nucleotide gated potassium and sodium channel 2)
- BAHD1 (bromo adjacent homology domain containing 1)
- RFC5 (replication factor C subunit 5)
- ADCY2 (adenylate cyclase 2)
- ICAM1 (intercellular adhesion molecule 1)
- ARMCX6 (armadillo repeat containing X-linked 6)
- BRD4 (bromodomain containing 4)
- HCG4 (HLA complex group 4)
- KRT10 (keratin 10)
- SLC5A6 (solute carrier family 5 member 6)
- NALF2 (NALCN channel auxiliary factor 2)
- ARRB2 (arrestin beta 2)

Gene list: CPC001 HA1E 6H-saquinavir mesylate-10.0
